Set: LJP006 LNCAP 24H-XMD-1150-10
Species: Homo sapiens
Database: Enrichr library LINCS L1000 Chem Pert
Set type: genes differentially expressed after treatment with a drug or compound
Resource: https://clue.io/

Up-regulated or higher (144):
CEMIP2, H2BC8, STXBP1, LBP, SCGB1A1, LAMTOR5, H4C8, KTN1, SAT1, HECA, TTC3, FOXO3, VAT1, TENT5A, PRUNE1, ERBB2, PRAF2, H2BC7, KIF2C, ANO10, POLR2L, FGFR3, ASAH1, TXNIP, VWA5A,
RYBP, SFTPD, JUN, FOLR1, MAN2A1, DDX17, CTSB, POR, TUBA1A, MIR22HG, SSBP2, FUCA1, TIMP1, WSB1, SOX4, AAMDC, LDOC1, AKR1C1, H2BC21, RAPGEF2, H3C10, PLCG2, TNFRSF21, CDKN1C, MKRN1,
ENAH, DNAJC6, QPRT, H2BC6, CYP1A1, VAMP8, YPEL5, PLK2, FDFT1, STX12, ATOX1, MAPK1IP1L, MGST3, KLC1, IDS, CLU, FBXO2, MAGED1, COL4A5, PBXIP1, DAPK1, H2BC5, EPAS1, TIPARP, PINK1,
STX7, HMGCS1, MVP, PEG10, FAM117A, ID2, NPC2, IFI27, ASMTL, GRN, SH3BGRL, PRKAR2B, USP9X, UBXN4, CADM1, SARAF, KIF5C, RUBCN, ARL8B, ALDH2, H2BC4, TPST2, DMXL2, USP48, ALDOC,
GDI1, LAMP1, FKBP1B, DNAJB2, CDKN1A, H2AC6, TAX1BP3, DYNLT1, H2AC11, AKR1C2, CYB5R1, ISG15, PLS1, AKR7A2, CYFIP2, RAB9A, SELENOP, NRG1, ASL, GOLGA8H, CTSV, CD59, CTSH, SNX2, SQSTM1,
SPTSSA, AMIGO2, JAK1, PRDX1, GLRX, H1-2, PSAP, FAM50A, TUBA4A, FTH1, SCG5, BTG2, GSTP1, CAB39, INSIG1, BNIP3L, RRAGC, LAPTM4B, NEU1

Down-regulated or lower (182):
STAP2, SLC7A1, SPRY1, IGFBP5, B4GALT6, TP53, MLPH, CENPU, TFAM, STEAP1, GINS2, MCM5, GEMIN4, PCLAF, F12, POLE2, DACH1, DCTPP1, ABCE1, BCHE, KLK3, ALDH1A3, CCNA2, IARS1, SYNM,
DDAH1, OAS2, NETO2, DCTD, RAI14, LOX, PYCR1, FXYD3, RANBP1, EMP1, SKP2, CD69, MCM6, MBP, RRS1, CENPN, MCM3, SLC1A4, LMNB1, DUT, FKBP11, MYBL2, SPP1, MELK, TRIB3,
SLC2A10, TFAP2A, MUC5B, LY6E, FANCG, ASS1, C1R, ANO1, PLAT, SORBS2, UBE2C, TYRP1, TPBG, RCN1, MDK, UCHL5, DTL, APOBEC3G, RPL39L, PDSS1, MYC, TMEM97, GUCY1A1, RRM2, TYMS,
GUCY1B1, MTHFD2, PLA2G2A, MOCOS, EYA2, CHORDC1, ISLR, CXCL10, MTHFD1, PLP1, NOP16, MAD2L1, RFC3, IFRD2, SHMT2, MCM7, CDC25A, TLCD3A, CASP1, GINS1, VCAN, TSPAN8, ETV1, WDR74, XPOT,
ICAM3, AEBP1, FANCI, EIF5A, HLA-DQB1, FBL, HBB, GALNT3, PLAC8, RAD51AP1, P3H2, MYH11, SULF1, MCM2, IGF1, ATAD2, TMEM109, IFI44, TSC22D3, STC2, HOXA10, AZGP1, PTGER2, TMPO, SORBS1,
CDH11, HELLS, MYBPC1, DPH2, BDH1, CDC45, CANT1, MDFIC, CDCA4, NIBAN1, SPON2, CHEK2, NPM3, NUPR1, PAK1IP1, NOLC1, NDC1, FOLH1, RAD51, RFC4, MRPS2, UCK2, MMP12, SLC38A1, MCM4,
POSTN, EGFR, BRCA1, EZH2, CD200, CRYBG1, MYO5C, FAR2, EIF4EBP1, EFS, STRA13, FEN1, SPRY2, CXCL14, CEBPD, NCAPD3, HOXC6, RGS5, PSAT1, SOX11, PCOLCE, IGF1R, NME1, CD34, TFPI2,
WARS1, PRIM1, FBLN1, SPDEF, C1QBP, PAICS, SORD
